# CPC013 HCC515 6H-BRD-K04156788-10.0

Organism: Homo sapiens
Source: Enrichr library LINCS L1000 Chem Pert
Set type: genes differentially expressed after treatment with a drug or compound
Resource: https://clue.io/

Up-regulated or higher (51):
ZNHIT2, APEH, CLPP, GBE1, ZNF862, GCAT, CCNH, ARTN, ABHD2, JADE2, CCKBR, BABAM2, PAGR1, CALM1, HNRNPH2, DYRK1A, BCAT1, FMO2, CCND2, ATG9A, CTRB2, ZNF821, ODR4, EHMT1, FKBP4,
BLNK, ARHGAP33, AGRN, PPP1R17, ARF6, HESX1, ACAD8, BTF3P11, CADM4, INPP1, ERG, HIF1A, BAHD1, CEACAM1, EI24, CXCR4, CHL1, GBX2, EN1, CCL5, ZNF83, VIPAS39, CREB3L1, CDK19, BLOC1S1,
TMEM258

Down-regulated or lower (57):
ACOX1, ACSF2, AKAP1, ANKRA2, ARHGAP28, ARHGAP35, ATF1, BNIP3, CDK16, CLEC7A, CLINT1, CMAS, CNOT4, COCH, CRBN, CUL9, EHBP1, EIF5A, ELOVL6, EN2, FAM131B, FAM149B1, FAM153A, FFAR2, FOXM1,
GAS2, GRK4, HNRNPH3, HOXB8, HSPG2, IFT81, IMPDH1, INPP5D, ITGA8, KDM6A, KLK13, L1CAM, LAMB4, LHX1, LPAR2, MFNG, MIF, NR3C1, OPRM1, PDE4DIP, PRDM5, PTPRJ, RAB11FIP2, RREB1, SLC26A1,
SMC3, SNAP25, TBC1D9, TCF12, TCFL5, TMT1A, YTHDF2
